Organism: Homo sapiens
Source: Harmonizome dataset LINCS L1000 CMAP Chemical Perturbation Consensus Signatures
Set type: small molecule perturbation
Association: gene-small molecule associations by differential expression of gene following small molecule perturbation
Measurement: gene expression by L1000 assay

Increased expression (209):
RNF10, ANKRD49, NQO2, PANX1, USP18, RELB, NAA16, ZNF345, JOSD1, MED17, PRDX1, TRAF3IP3, ISG15, COX6A1, FMO5, MX1, ACP6, CHORDC1, UBA52, SAMD4A, BIRC3, CREG1, IFI6, AHCYL2, MTMR14,
IFIH1, UQCRH, EGOT, S100A14, LCK, BAG3, LRP2, KITLG, COPG1, LOC202181, GNAS, SAP30L, MDM4, DNAJA1, IL1RAPL1, SDS, TOPORS, HSPA9, SPOCK2, NDUFA1, ATP5PD, DENND2A, SOD1, IL2RG, STT3A,
ICAM1, MTARC2, PLAAT2, ABLIM1, HSPB1, DIAPH1, MAGEA4, ACE2, TMEM147, GSPT1, HLA-DQA1, PLEKHB1, IL17RB, RIGI, COX8A, TNFAIP3, BLVRB, POLR2L, SNRPF, SLC17A1, MYO1B, GIT2, CA2, IFI27, SLC7A5,
ARF1, LONRF3, SPAG9, TRAF6, GPC4, DAD1, SLC22A2, NUTF2, ACSS3, SLC1A1, ALDH2, RHOH, ZNF385D, OAS1, INPP4A, RNF103, IARS1, ZBED4, HNRNPL, MAPKAPK5-AS1, EPS15L1, SPRING1, ATF4, SERHL2, ANO10,
OAS3, SERPINB9, LDAF1, SLC9A1, NME1, FICD, BRCA2, HMOX1, NPIPA1, ACAT1, LRRC59, CD3D, STARD13, AGO3, ABL1, FAR2, GPR65, DNMT3B, DGKE, PIGR, RND1, IFI44L, COPA, CDKL5, USPL1,
RIC8B, HBS1L, AHSA1, RCAN3, IFIT1, TRPM3, ZXDB, MAP3K13, HBEGF, ENSA, ZNF394, KIAA1549L, UQCR10, MYCT1, RPS20, NR4A2, MAP2K1, PHLPP2, TSC1, GREB1L, TGFB2, CYLD, PLIN2, RANBP10, CARS1,
OLFML2A, CCDC93, PRKCA, RGS16, ATP5F1B, DNAJB6, DDX3X, GPATCH2, OAT, PARD3, ATP1B2, NFKB2, SSR4, SLC39A14, IL17RA, PCNT, EI24, RPS28, HYOU1, HNF4G, SULT4A1, NOX4, DNAJB9, ATF3, PLA2G4C,
CNN3, ASNS, MBNL2, PNRC1, CAMTA1, KANSL1L, SLC22A11, SLC13A1, SPEN, SAP18, BIN2, PIK3IP1, VAMP1, CYP2J2, RPL36AL, IFITM3, CYB5A, CANX, ACSBG1, UBE2H, KLF8, CUL3, ITSN2, CLEC1A, ZNF473,
ACO1, SLCO1C1, KDM6A, OAS2, PADI2, SAE1, FGF1, FLT3, MANBA

Decreased expression (230):
LYRM1, UPK1B, CAPZA1, EFNB3, CIRBP, UMPS, DNALI1, LCMT2, PTGIR, COQ3, PSMC6, SEMA3C, ANXA4, PPA2, SYT13, DNAJC17, CCN6, PTGIS, GPX2, MYO19, LALBA, FBXL5, FAAP24, PANK2, SRBD1,
FBXO22, HS2ST1, TMED1, POLL, CCT6B, FGF7, AMIGO2, HOXC5, METAP1, HADHA, HCG9, GAS1, AGGF1, CELP, TMX4, BMERB1, APOA4, NUCKS1, CBX3, WDR77, MAP3K7, MANSC1, MYH13, HMGN4, RASSF9,
C14orf93, APOBEC3F, TMA16, ELAC2, TNFRSF1B, PPIE, KRT17, SLC16A5, IRF2, RWDD2B, P3H4, CTSF, AZF1, ARFIP1, TAS2R13, SEPTIN7, SLC25A24, APH1B, SSH3, TIA1, C5orf15, MYH11, DKKL1, DUS2, CCDC134,
ACSBG2, PDHA2, REC8, PPP1R8, NEMF, SEC23A, LARP7, PSMD5, TSSK1B, CKMT2, CCDC40, PDE9A, NCALD, AQP5, DLX6, PKLR, LAMC2, FEZ2, PPP1CB, ADAMTS2, MRPL28, PTPRU, ROPN1B, PAQR4, IRS1,
CBR4, LSM6, CLEC10A, FASTKD4, VPS52, PKP1, GALNT1, GYG1, CSTPP1, CARD14, ATPAF2, TASP1, TMX1, SOAT2, GAPDHS, IL4R, FAT2, ADH5, STAMBP, SINHCAF, PCDHA3, PER2, FKBP10, EXOSC7, ATP5PB,
CLBA1, PACS1, TMEM87A, CFAP46, FGF18, MROH7, RNF170, POP4, SCARB1, TWF2, HOXD11, TCF4, KATNBL1, CHMP6, NYNRIN, LY75, KMT2D, PAFAH1B1, FRG1, ADH7, PCDHB6, MR1, TRAPPC13, ZNF200, DPY19L4,
JMJD7, KCNK15, EYA1, NUDT6, ASIC4, DDB2, AIP, PLXNB1, DUT, HPS5, GPSM2, POGLUT2, SHANK1, PPIL6, UBL4A, RFX3, IL7, WNT2B, NAB1, LAMB3, POLD2, GTF2H4, TOR3A, LEPR, NAA50,
FSCN2, MPZL2, TP53I3, BICC1, CCNB2, DPYSL3, PGAP1, PRRX1, NIPSNAP2, COMP, EEF1AKMT2, COQ4, CYTH3, APPBP2, DCUN1D1, PDYN, CBR1, CSTF1, VPS13C, TMEM106B, TFF1, EPS15, PDLIM5, YIPF2, CFH,
PLCB2, NUP42, SPAG7, C1orf216, SERPINB5, SPTBN2, PFN2, PSMB10, OSGEP, SHOX, LMX1B, RUFY1, CCT6A, ANTXR1, DNASE1, RAB11B, C17orf75, EFS, ZNF821, MYLK3, NSG1, ST18, MAD2L1, PHLDA2, GTF3C5,
TBXAS1, DCAF15, NUP107, SMAD6, CRTAP

Gene list: BRD-K34024207
